# IRF7

Organism: Homo sapiens
Source: Harmonizome dataset LINCS L1000 CMAP CRISPR Knockout Consensus Signatures
Set type: gene perturbation
Association: gene-gene associations by differential expression of gene A following perturbation of gene B
Measurement: gene expression by L1000 assay

interferon regulatory factor 7. IRF7 encodes interferon regulatory factor 7, a member of the interferon regulatory transcription factor (IRF) family. IRF7 has been shown to play a role in the transcriptional activation of virus-inducible cellular genes, including interferon beta chain genes. Inducible expression of IRF7 is largely restricted to lymphoid tissue. Multiple IRF7 transcript variants have been identified, although the functional consequences of these have not yet been established. [provided by RefSeq, Jul 2008] (NCBI Entrez Gene Database, 3665)

Increased expression (249):
FABP4, PTGS2, TFF3, MAGEA3, NFATC3, IKBKE, BEX1, TFF1, HOXC6, CEACAM7, NEDD9, GPA33, KRT20, CEACAM5, COL11A1, CLCA4, FOXG1, TIMP3, NRN1, EIF2S3, HEY1, PPARG, PCSK1, TMEM204, CEMIP,
NTRK2, GMDS, FERMT1, FABP1, LY75, SPINK5, CD36, XIC, HOXB7, MICAL2, MAGEA12, MEP1A, FCGBP, TP63, SLC6A8, SERPINB5, LSM5, ADM, SLC26A3, S100A10, GALNT12, GCH1, ATP10B, NHERF1, ARL14,
WIF1, IGBP1, MEN1, VIPR1, SNX11, ASCL1, CDH17, PIGP, ANOS1, LGALS13, JAG1, WFDC1, PCK1, BEX3, CD1B, DENND1B, RNF128, HACD2, KCNN4, SKAP2, DMD, HDAC1, DSG3, MS4A12, PCSK5,
ANKS1B, POSTN, PRAME, SLC16A1, AMZ2, DPYSL3, SFTPA2, GPC3, IGFBP2, CD1E, HERPUD1, PTPRN2, GSTA1, B4GALT4, ERAP2, EDNRB, LCP1, MSX1, PLPBP, LRRN3, DYNLT3, TSPAN8, GNAI1, PCYOX1, RBBP7,
SMC1A, ID2, ACTA2, LGALS3BP, MAGEA4, EIF3M, CD1A, TMPRSS4, MAP2K6, AGR2, VIL1, CCNB1, ITGA6, CXCL14, LYZ, FABP7, PRDX2, CD55, SLC26A2, PTCH1, ARFIP2, CST1, TMEM14A, EPS8L3, CHGB,
MXI1, HS3ST1, CD96, MUC5B, S100B, MRPS33, GASK1B, CREBL2, PRRX1, UGT2B17, ALDH5A1, SI, PLPP1, ETHE1, GIPC2, SMYD2, SH3YL1, ADORA2B, NDRG1, GUSBP3, MMP12, KDM3A, ENO2, ATP9A, CYP3A5,
IL1R2, RHOA, FAM162A, SCD5, ITGAE, BCL11A, TRIM14, TCTA, GUCY2C, P2RY14, CDC42, RAB29, DCXR, ACOT13, CCR7, GSTA4, PDK4, DHRS3, PITPNC1, HEPH, AQP3, EXOC5, GMPR2, PRPS2, TNFRSF21,
SLC35A5, RPS6KA3, TAF9B, FXYD3, TMEM100, BTN3A2, TFF2, DSC2, SPARCL1, PPFIBP2, PRSS21, SPINT2, ITK, FAM169A, BCL11B, RBM3, RTCA, SPRR1B, BTN3A3, RCN2, CTSE, EZR, MSH2, LRRC37A3, UQCRC2,
IMPA2, TOB1, ARHGEF3, NFE2L3, LPXN, CLIC5, NUP85, CBX1, ALDH3A2, CA4, ZNF426, IARS2, FGFR1, PHLDA1, BCL2L14, KCNN2, GAPDH, SCNN1B, SCAMP1, PPP2R5C, ECI2, RPL36, TOX3, YIPF5, FZD5,
SKAP1, FABP5, DSP, IL27RA, CHEK2, RASA4, KRT81, DNAJA3, TSC2, DCTN4, FLNB, ADH1B, UXT, MARCKS, CACNA2D2, FCN3, FKBP14, SCGB1A1, RAPGEFL1, GCNT3, PCMTD2, ALDH9A1, COL8A1, LINC00623

Decreased expression (250):
SSBP2, LCN2, WASHC4, DEFB1, CYP1B1, TACSTD2, RPS4Y1, CFB, SLPI, ALOX5, MGLL, CLU, PLBD1, LTF, MMP7, CHST15, TFPI2, RNF167, PLK2, CRISP3, SERPINB2, PCDH9, AZGP1, S100A9, CXCL1,
GADD45A, PPP1R3C, PLAAT3, STK26, IGLL1, S100A8, RAB11FIP2, G0S2, TRIP6, MX1, PTPRD, GUCY1A1, BIN1, HSPA1A, EMP3, IRF7, MZB1, ARG1, ZFP36L1, TGFB3, HERC5, ZIC1, OSR2, PRKAR2B, TSPYL5,
CXCL2, SCARA3, VTCN1, IPO13, IDH2, KANK2, GPNMB, STK3, QPRT, NPY, SLC38A1, FRMD4B, TEX30, FJX1, MAFB, KDM5D, IFI6, POU2AF1, PLXNB2, TGM2, IGF1, IFI44L, SC5D, BLNK, KRT7,
AGT, FXYD1, ST3GAL5, ICAM2, MYB, YBX3, KRT23, GARS1, MB, ASRGL1, ACTC1, GATM, ALDH8A1, BAZ2B, HIP1R, AMOTL2, INPP4B, ARHGAP29, RNASE1, TCL1A, OLFM4, TUBA4A, ANPEP, SCG5, SNCA,
PBX3, GALNT7, SCGB1D2, HP, NPEPL1, NCF1C, TSPAN4, AIF1, PGAM1, ST6GAL1, RRAGD, ELK3, SDS, CP, TUBB2A, SPATS2L, PFKM, LGALS1, FCGR2B, C2, TDO2, TYMP, COL14A1, FKBP11, KANK1,
NT5E, ORM1, COL5A1, STK38, PTK2B, KYNU, RARRES2, PIEZO1, IFIT1, NMU, SPON2, NAMPT, GUCY1B1, PABPC4, GOT1, CD37, RGL1, GRB14, FCN1, ITIH3, NKX3-1, AKR1C2, BPI, HSPA6, CFH,
CCNA1, MICAL1, ARHGEF7, IFITM2, BIK, OTUD4, PPP1R1A, TNNT1, SCGB2A2, MMP9, LAT2, PROS1, CLDN10, PLAAT4, ADGRA3, TCF3, CHI3L1, RHOD, CTPS1, APOD, PDZK1IP1, VPREB1, IRX5, SLC43A3, NCF4,
TFPI, DEPTOR, RTN2, FXYD2, UGCG, LIN7A, ACOT9, NPC2, RND3, HSPA4L, PIK3R1, CYBB, ECM1, C1R, CRY1, TIMM22, TMEM131L, LAPTM5, DEFA4, ZSWIM8, SERPING1, LST1, MICB, ERG, SAMD4A,
SIK3, TNFRSF12A, CD81, HLX, EGR1, GLRX2, SMAD7, PILRB, RAI2, PFKFB3, BTK, PTP4A3, WT1, RYBP, AMBP, SCGB2A1, FST, CENPU, DUSP5, FERMT2, CDH6, CKM, ITGB2, ADIRF, MT1E,
HTRA1, AREG, CKAP4, MET, CAPN1, GMPR, AKR1C1, BAHCC1, BASP1, DPP4, HHEX, FLNC, ATG4B, CLGN, COL18A1, ALDH1A2, ZEB1, CLDN1, PALMD, EHD2, EFHD1, ZNF91, CRYAB, C3AR1, CD14

Link: https://ncbi.nlm.nih.gov/gene/3665
